Organism: Homo sapiens
Source: Enrichr library LINCS L1000 Chem Pert
Set type: genes differentially expressed after treatment with a drug or compound
Resource: https://clue.io/

Up-regulated or higher (99):
- ABI2 (abl interactor 2)
- ADGRG1 (adhesion G protein-coupled receptor G1)
- AFF1 (ALF transcription elongation factor 1)
- ALDH7A1 (aldehyde dehydrogenase 7 family member A1)
- ALPK1 (alpha kinase 1)
- APEH (acylaminoacyl-peptide hydrolase)
- ARSD (arylsulfatase D)
- ASMTL (acetylserotonin O-methyltransferase like)
- BACH2 (BACH transcriptional regulator 2)
- BAIAP2 (BAR/IMD domain containing adaptor protein 2)
- BIN3-IT1 (BIN3 intronic transcript 1)
- CAST (calpastatin)
- CBFA2T2 (CBFA2/RUNX1 partner transcriptional co-repressor 2)
- CCP110 (centriolar coiled-coil protein 110)
- CDK2 (cyclin dependent kinase 2)
- CRTAP (cartilage associated protein)
- CSK (C-terminal Src kinase)
- CTNNAL1 (catenin alpha like 1)
- CYP51A1 (cytochrome P450 family 51 subfamily A member 1)
- DICER1 (dicer 1, ribonuclease III)
- DKK3 (dickkopf Wnt signaling pathway inhibitor 3)
- DLGAP4 (DLG associated protein 4)
- DMWD (DM1 locus, WD repeat containing)
- DPF2 (double PHD fingers 2)
- DSN1 (DSN1 component of MIS12 kinetochore complex)
- DTNA (dystrobrevin alpha)
- EI24 (EI24 autophagy associated transmembrane protein)
- EPOR (erythropoietin receptor)
- ERG (ETS transcription factor ERG)
- ETF1 (eukaryotic translation termination factor 1)
- FAM120A (family with sequence similarity 120 member A)
- FAM131B (family with sequence similarity 131 member B)
- FBXL12 (F-box and leucine rich repeat protein 12)
- FERMT2 (FERM domain containing kindlin 2)
- FMO5 (flavin containing dimethylaniline monoxygenase 5)
- FRMPD1 (FERM and PDZ domain containing 1)
- GALR2 (galanin receptor 2)
- GJB3 (gap junction protein beta 3)
- GMNN (geminin DNA replication inhibitor)
- GRM4 (glutamate metabotropic receptor 4)
- HAVCR1 (hepatitis A virus cellular receptor 1)
- HSPG2 (heparan sulfate proteoglycan 2)
- HTR5A (5-hydroxytryptamine receptor 5A)
- HUNK (hormonally up-regulated Neu-associated kinase)
- HUS1 (HUS1 checkpoint clamp component)
- ID4 (inhibitor of DNA binding 4)
- IDH3A (isocitrate dehydrogenase (NAD(+)) 3 catalytic subunit alpha)
- IGHM (immunoglobulin heavy constant mu)
- IL12A (interleukin 12A)
- IL1R1 (interleukin 1 receptor type 1)
- IPO7 (importin 7)
- ITCH (itchy E3 ubiquitin protein ligase)
- KCNQ2 (potassium voltage-gated channel subfamily Q member 2)
- KIAA0509
- LAMP2 (lysosome associated membrane protein 2)
- LHFPL6 (LHFPL tetraspan subfamily member 6)
- LILRA5 (leukocyte immunoglobulin like receptor A5)
- LIMK2 (LIM domain kinase 2)
- LOC100508797
- LSM14A (LSM14A mRNA processing body assembly factor)
- MEIS3P1 (Meis homeobox 3 pseudogene 1)
- MOG (myelin oligodendrocyte glycoprotein)
- MVB12B (multivesicular body subunit 12B)
- NABP1 (nucleic acid binding protein 1)
- NFIB (nuclear factor I B)
- NOX1 (NADPH oxidase 1)
- NOX4 (NADPH oxidase 4)
- NPAS2 (neuronal PAS domain protein 2)
- NRSN2 (neurensin 2)
- NRTN (neurturin)
- NTRK2 (neurotrophic receptor tyrosine kinase 2)
- OGFRL1 (opioid growth factor receptor like 1)
- OR10J1 (olfactory receptor family 10 subfamily J member 1)
- ORC1 (origin recognition complex subunit 1)
- P2RY13 (purinergic receptor P2Y13)
- PACC1 (proton activated chloride channel 1)
- PAX8 (paired box 8)
- PLEKHH3 (pleckstrin homology, MyTH4 and FERM domain containing H3)
- PPFIBP2 (PPFIB scaffold protein 2)
- PPP1CA (protein phosphatase 1 catalytic subunit alpha)
- PPP2R5B (protein phosphatase 2 regulatory subunit B'beta)
- PPP6R1 (protein phosphatase 6 regulatory subunit 1)
- PRNP (prion protein (Kanno blood group))
- PTGER4 (prostaglandin E receptor 4)
- PTPRO (protein tyrosine phosphatase receptor type O)
- RASA1 (RAS p21 protein activator 1)
- SLC14A2 (solute carrier family 14 member 2)
- SYNRG (synergin gamma)
- SYTL2 (synaptotagmin like 2)
- TAF6 (TATA-box binding protein associated factor 6)
- TANC2 (tetratricopeptide repeat, ankyrin repeat and coiled-coil containing 2)
- TAPBPL (TAP binding protein like)
- TBC1D1 (TBC1 domain family member 1)
- TCP10L (t-complex 10 like)
- TDRD3 (tudor domain containing 3)
- ULK2 (unc-51 like autophagy activating kinase 2)
- WFDC8 (WAP four-disulfide core domain 8)
- ZBTB24 (zinc finger and BTB domain containing 24)
- ZSCAN5A (zinc finger and SCAN domain containing 5A)

Down-regulated or lower (64):
- MYL9 (myosin light chain 9)
- DRAM1 (DNA damage regulated autophagy modulator 1)
- ASH1L (ASH1 like histone lysine methyltransferase)
- NTRK2 (neurotrophic receptor tyrosine kinase 2)
- MTCL1 (microtubule crosslinking factor 1)
- YJU2 (YJU2 splicing factor homolog)
- BAD (BCL2 associated agonist of cell death)
- EIF4EBP1 (eukaryotic translation initiation factor 4E binding protein 1)
- ESS2 (ess-2 spliceosome associated protein)
- CIB2 (calcium and integrin binding family member 2)
- DSP (desmoplakin)
- CHD3 (chromodomain helicase DNA binding protein 3)
- CENPS (centromere protein S)
- HSD17B11 (hydroxysteroid 17-beta dehydrogenase 11)
- STAT5B (signal transducer and activator of transcription 5B)
- APOD (apolipoprotein D)
- PAGR1 (PAXIP1 associated glutamate rich protein 1)
- MTNAP1 (mitochondrial nucleoid associated protein 1)
- GATD3 (glutamine amidotransferase class 1 domain containing 3)
- ANXA11 (annexin A11)
- CHD7 (chromodomain helicase DNA binding protein 7)
- MACF1 (microtubule actin crosslinking factor 1)
- DNAJC4 (DnaJ heat shock protein family (Hsp40) member C4)
- CEP83 (centrosomal protein 83)
- ARAP2 (ArfGAP with RhoGAP domain, ankyrin repeat and PH domain 2)
- CNPY2 (canopy FGF signaling regulator 2)
- TIMM17B (translocase of inner mitochondrial membrane 17B)
- BTC (betacellulin)
- CALM1 (calmodulin 1)
- ELK4 (ETS transcription factor ELK4)
- CTTN (cortactin)
- CFP (complement factor properdin)
- REX1BD (required for excision 1-B domain containing)
- FERMT2 (FERM domain containing kindlin 2)
- GAR1 (GAR1 ribonucleoprotein)
- RETREG2 (reticulophagy regulator family member 2)
- APOC4 (apolipoprotein C4)
- CDH2 (cadherin 2)
- ASGR2 (asialoglycoprotein receptor 2)
- ATXN7L1 (ataxin 7 like 1)
- CROCC (ciliary rootlet coiled-coil, rootletin)
- CCDC81 (coiled-coil domain containing 81)
- STIMATE (STIM activating enhancer)
- BRCA2 (BRCA2 DNA repair associated)
- AP4E1 (adaptor related protein complex 4 subunit epsilon 1)
- BCR (BCR activator of RhoGEF and GTPase)
- CYB561D2 (cytochrome b561 family member D2)
- CPNE6 (copine 6)
- AP3D1 (adaptor related protein complex 3 subunit delta 1)
- RAB27A (RAB27A, member RAS oncogene family)
- CASP1 (caspase 1)
- AKAP13 (A-kinase anchoring protein 13)
- TEFM (transcription elongation factor, mitochondrial)
- DENND2D (DENN domain containing 2D)
- PNKP (polynucleotide kinase 3'-phosphatase)
- BTBD3 (BTB domain containing 3)
- CENPN (centromere protein N)
- C2CD2 (C2 calcium dependent domain containing 2)
- BBX (BBX high mobility group box domain containing)
- CD59 (CD59 molecule (CD59 blood group))
- ADCY2 (adenylate cyclase 2)
- CHRNG (cholinergic receptor nicotinic gamma subunit)
- HOOK1 (hook microtubule tethering protein 1)
- CHMP1B (charged multivesicular body protein 1B)

Set: CPC017 ASC 24H-rs 17053 hydrochloride-10.0
